CPC006 MCF7 24H-BRD-K66792149-11.1
Homo sapiens, Enrichr library LINCS L1000 Chem Pert

Set type: genes differentially expressed after treatment with a drug or compound
Resource: https://clue.io/

Up-regulated or higher (126):
ABAT, ABCA1, ABCC5, ABHD6, ACTG1, ADAM28, ADCYAP1, ADO, ADRA2A, AGPAT3, AGPAT4, ALDH3A1, ALDOB, AMACR, AMDHD2, AOX1, AP1M2, APBB2, APOE, AQP7, ARHGAP25, ARHGEF10, ARID5B, ASB4, ASMTL,
ASRGL1, ATG9A, ATRAID, ATXN2L, B3GALT1, B4GALT1, BAG4, BHLHE40, BNC2, BNIP3, BORCS6, C2orf68, CACFD1, CACNA1I, CACNG4, CACNG5, CAPG, CAPZA2, CCDC106, CCL5, CCR9, CD47, CDC42EP4, CDH10, CDHR1,
CELF3, CFH, CLN3, CLN8, COL4A3, COPS6, CREB3L1, CYBB, DCAF6, DDX18, DKK3, DNAI2, EHMT1, EIF1B, ENDOU, EP300, EPHA3, ERGIC3, ERLIN1, ESR1, F11R, FAIM, FBXW10B, FDFT1, FOXD2,
GABRB3, GAS2, GOLGA2, GPR22, GRID2, H2BC8, HEMK1, HIP1R, HLF, HLTF, HNF4A, HNF4G, HUS1, IL21R, IQGAP1, JPT2, KANSL1L, KCND3, LOC100170939, LOXL1, MAP2K5, METTL4, MISP, MYO1F, NOC2L,
NPAT, NPRL2, NUDT7, PKLR, PKP3, PMM2, PROS1, PTK2B, RAC2, RPAP1, RPS6KB1, SH3BP5, SLC25A13, SOX11, SPAG7, STK38, SYK, SYNGR3, TBC1D1, TDRD3, TIPARP, TMEM258, TMEM59L, UBQLN2, USP14,
XPNPEP2

Down-regulated or lower (129):
CD80, WIPF2, ARHGAP35, ITGB5, COPS8, MNAT1, ELK4, FXYD3, CD47, APAF1, GINS3, ADD3, DENND3, EPN2, AMD1, DAXX, FGF18, FGFR2, RASA1, PSME2, CMA1, TRAPPC6A, ATP9A, HAUS7, EED,
DSP, SACK1E, KPLCE, GPR161, BRD3OS, CXCL2, GABBR1, CDH18, TRIB3, GAS7, MTCL1, OGDH, FCAR, GPD2, LSR, RALA, AAGAB, DOCK6, IFNA2, FLJ11292, ZNF274, PPP1CA, ARL1, COA1, MPP3,
ELMO1, APPBP2, CLINT1, PAK4, IKBKE, RSRP1, CD24, LSM14A, GPLD1, BMAL1, OXCT1, RASGRF1, MARS1, CLSTN3, CDC16, CENPA, IKBKB, ADGRB1, ALPK3, CCL22, PRUNE1, DNAJA2, FZD9, NENF, CD86,
ATP2A3, ATP8B4, ACOT13, ETF1, ACTB, GFI1B, ADAM5, CALCRL, STAT5B, LAGE3, BTN3A1, GPX7, RAB31, CDKL5, ARMC8, TAOK2, SMARCC1, GABRG2, ANKRD27, NET1, FRAT2, CD84, GUCY1A2, GPATCH3, CASP10,
ANKRD13C-DT, CES3, EIF3M, ABCG1, FOLH1, ASB1, CNIH1, RETREG2, TIMM17B, WASF3, BAHD1, NRCAM, DUSP3, CDK16, EGFR, COL5A1, DCAKD, GPM6A, H2BC5, COL4A3, DPT, ARL6IP4, MYL9, ALAD, KYAT3,
AHCYL2, COL4A6, AMELY, TFDP1
